Organism: Homo sapiens
Source: Harmonizome dataset LINCS L1000 CMAP CRISPR Knockout Consensus Signatures
Set type: gene perturbation
Association: gene-gene associations by differential expression of gene A following perturbation of gene B
Measurement: gene expression by L1000 assay

Increased expression (250):
AKR1C2, CHP1, KRT7, GNAS, NEAT1, ZNF589, CADM1, POLR2D, AKR1C1, MAFB, CD55, HSPA1A, TBC1D8, SEMA3C, COL11A1, FST, CXCL9, DOCK4, PPL, CD36, CMAHP, CITED2, FN1, ACD, CYP4B1,
MCOLN1, CD4, CES1, STAB1, L1CAM, ELF5, HSPA6, SLC6A14, PLXNA1, FILIP1L, HS2ST1, NVL, LIMCH1, CD163, AHSG, MIR22HG, GOLGA8A, SLC20A1, DCBLD2, PLK2, INHBB, IRS1, C4BPB, MYH10, ASGR2,
IGF2BP3, PLK1, ADH1B, MYO1B, IL1R1, ZNF91, PLXNB2, MMP2, NUAK1, EXT1, AMIGO2, ZBTB16, ACSL1, UBE2E3, OBSL1, RB1, TSPAN4, MNAT1, C1QB, APOH, CCNA2, APOB, EPAS1, IGFBP1, RBPJ,
FGG, ACOT9, PKD1P1, EPHA2, TPPP3, PLCXD1, SERPING1, TM4SF1, SIK1, COL7A1, HSD17B2, ADGRG6, EIF2AK3, PPP1R14B, AMOTL2, ADGRF5, IKZF1, F5, COL10A1, ITIH2, IRS2, KLHL21, ADIPOQ, DPYD, COMP,
GSTT1, EGR1, NSDHL, CD14, PERP, MFAP5, NFIB, SFTPD, VTCN1, CDKN1A, F3, MPDZ, RTN2, S100A11, CAVIN1, GABRP, SLC31A2, PHF20, GABRE, FLRT2, HSPH1, CDK5R1, SMYD2, PLAAT3, DNAJC3,
TTR, AOPEP, DKK1, DHDDS, MBD2, EFHC1, BCAR3, CIDEC, PNN, PEG10, COL2A1, NFATC3, ASPN, SERPIND1, SLIT2, INA, SH3BP4, EGFL6, MCFD2, DAAM1, CDV3, ARHGAP29, PDE4DIP, ADGRL2, COL9A2,
VSIG4, BASP1, GRN, LPIN1, SLC43A3, DYSF, NBPF10, LEP, LSM5, PLEKHM1, NPIPA1, APOA2, C1QA, DUSP1, OXA1L, HDAC9, DHRS2, SAP30, ALDH1A1, C4BPA, ATP5PF, SAA4, WASL, SERTAD2, ANGPT1,
LRRFIP1, SNAI2, RDX, SLC25A6, RTL8C, CSF1R, PCGF3, BPIFA1, FCGR2B, NXN, COMT, DDX42, CPB2, DMD, ADARB1, SLC38A2, GPNMB, VASP, CDH13, IER5, AOC3, KRT18, TOX3, IDO1, LIMK2,
ENPP1, RTN3, SPEN, BIK, CLDN1, STAP2, PRB1, SERPINB2, SIX1, SNAP23, TULP3, PTPRM, GSN, PALMD, SDC2, STK39, BRD4, FGA, VASH2, CXCL13, NTAN1, C3AR1, GPX3, DHRS1, AHR,
CALB2, CHKA, COQ8A, CYB5R3, HOMER3, PELO, ZNF232, SLC34A2, PPIB, CD302, LPAR6, DEGS1, LAMB3, CNPY3, PMP22, CTSC, CALD1, MMP10, TIMP3, TPP1, BTG1, ASGR1, PDIA3, MARCO, FRMD4B

Decreased expression (250):
AOC1, SLC4A4, GATM, OLFM4, CA2, TFF1, CA12, RELB, TFF3, IFITM1, FIS1, GRIA2, PRUNE2, NTRK2, CEACAM5, PDZK1IP1, MATN2, CRABP2, ITM2C, XPO7, ADD3, PDE4B, TMEM176B, SLC2A5, SERPINE2,
CXCL12, UCHL1, SEL1L3, BBOX1, LTF, PMP2, TSPAN7, ACE2, IGFBP5, TMEM38B, AQP1, ADIRF, TMEM176A, ALOX5AP, ASCL1, XK, CFI, TNFAIP6, FABP1, PPP1R13B, GJA1, PDZK1, ALAS2, MMP12, SLC3A1,
PCK1, PRAME, SLC22A5, RASGRP1, ALDH1A2, ID4, CASP10, FXYD3, GALNT12, FGFR3, PARM1, PITX3, FABP7, TLCD3A, SLC26A3, AGT, B3GNT2, FMO1, VCAM1, RCAN1, ACSM3, CLCA1, IMPA2, PI3, KRT13,
SLC4A1, DENND2D, LEFTY1, PTPRN2, PLCB1, GPD1L, ENPP4, TRH, ZBTB20, LOXL1, CHI3L2, RBM38, PRDX2, ADCY3, LXN, AHSP, PRR7, GPA33, PAK1, GREB1, TSPAN12, CASP1, CYBA, CAPG, CLCN3,
SORD, P2RX4, PRKDC, ALDH5A1, GAL, PTPRD, RUBCNL, EMX2, TBC1D31, NEO1, SCD, TENT5C, CLDN10, ABCG2, CCNF, LPAR1, LGALS4, IFITM2, ABLIM1, LRRC19, EPB42, TSPAN6, HSPA2, HMGCS2, ISYNA1,
FCGBP, ABCB1, SERPINB9, MSMO1, SLC16A1, KRT6A, LY6D, ABAT, COG2, PBLD, MDK, GALC, GRAMD1C, BEX1, DDX11, SPARCL1, ACAT2, DCK, DLD, COG5, CDC20, PLAGL1, HERC5, SATB2, CD38,
DRC9, EEF1A2, MME, CXCL14, GIPC2, KBTBD11, PTGDS, CPM, CDCA4, RAB25, CYP27B1, DPEP1, FAR2, EPHX2, PLIN2, PLS1, TSPAN5, MEN1, TARBP1, WDR48, SERPINI1, DOK5, MSX1, CDH17, FAIM2,
MTMR11, KCNJ16, KHK, SELENOT, GPM6A, ATP10B, NBL1, CRYL1, CTSK, DDX60, LYN, SIAH2, MYB, HSD11B2, C1orf54, CDC42EP4, HOPX, GMPR, OLFM1, IFITM3, SRGN, LGALS1, PLGRKT, S100A7, CD81,
SPINT2, CHI3L1, SCG5, USH1C, HILPDA, REG3A, SLC2A4RG, C9orf40, AMD1, BPGM, SELENBP1, OPHN1, F12, C1orf115, SLC16A4, BDH2, RAPGEFL1, TMEM255A, ARPP19, ENPEP, PTP4A3, PLA2G12A, FERMT1, PLP1, CHKB,
TMEM14A, HMGB1, DMTN, SELENOW, EREG, C1R, HOXB7, TMOD1, SIRT3, GALNT10, SULT1B1, BCL2L14, KRT20, LY86, UBA6, GCA, AMMECR1, SLC6A8, MARCHF8, STC2, PCK2, NXT2, LAPTM5, SLC17A3, TTC38

Set: SLC19A2
solute carrier family 19 (thiamine transporter), member 2. This gene encodes the thiamin transporter protein. Mutations in this gene cause thiamin-responsive megaloblastic anemia syndrome (TRMA), which is an autosomal recessive disorder characterized by diabetes mellitus, megaloblastic anemia and sensorineural deafness. [provided by RefSeq, Jul 2008] (NCBI Entrez Gene Database, 10560)
Link: https://ncbi.nlm.nih.gov/gene/10560
